Organism: Homo sapiens
Source: Harmonizome dataset DeepCoverMOA Drug Mechanisms of Action
Set type: drug perturbation
Association: gene-small molecule associations by differential expression of gene following small molecule perturbation
Measurement: protein expression by mass spectrometry

High expression (99):
PALM3, MYH16, TRIM29, KMT2B, ABCA3, SCAND3, IGFN1, SPTA1, CROCC2, HMOX1, NPHP3, PIP, FAM117B, CREB3L2, ESAM, TNFSF9, C18orf32, CNTLN, ABHD2, IREB2, SLC2A4RG, BLOC1S3, PCSK9, NR1D2, ANK2,
SEC11C, TMEM40, RNF145, ZNF282, ZNF107, PCDH1, SH2D5, CYB5B, LRP4, ST6GALNAC4, CYP4F11, COQ4, HAS3, LINGO1, CARD8, PKHD1, TOR1AIP2, KCNAB2, PLAUR, REEP1, COL18A1, SP140, DCBLD1, TMEM64, DBNL,
JAG1, HBA1, UBXN8, BCORL1, GNAZ, B3GNT3, HSPA8, CCN3, KIAA1217, RAET1G, MCL1, ZBTB17, FHIT, COL12A1, ATF6B, FAT1, SQSTM1, FGFBP1, ST3GAL4, IQCE, GCH1, DESI2, FANCM, ABHD4, KLHL23,
MRAS, QTMAN, MGLL, SQLE, ABHD3, PHF1, SEC24D, RCAN3, TAPT1, GCLM, CCNE2, ZNF408, HMGCS1, ANTXR2, RCOR1, ZC4H2, PEMT, TSPYL2, ZNF263, IER5L, PITX1, AKIRIN2, AEN, ABCB6

Low expression (100):
- NGFR (nerve growth factor receptor)
- DXO (decapping exoribonuclease)
- PEX7 (peroxisomal biogenesis factor 7)
- ADAMTS14 (ADAM metallopeptidase with thrombospondin type 1 motif 14)
- NTHL1 (nth like DNA glycosylase 1)
- ALG3 (ALG3 alpha-1,3- mannosyltransferase)
- XTBD1 (XRN2 binding domain containing 1)
- BOK (BCL2 family apoptosis regulator BOK)
- SLC35A4 (solute carrier family 35 member A4)
- CDKN1A (cyclin dependent kinase inhibitor 1A)
- COA4 (cytochrome c oxidase assembly factor 4 homolog)
- PRAF2 (PRA1 domain family member 2)
- MYO18B (myosin XVIIIB)
- ATXN7L3B (ataxin 7 like 3B)
- SELENOW (selenoprotein W)
- ZNF623 (zinc finger protein 623)
- CISD1 (CDGSH iron sulfur domain 1)
- SELENOK (selenoprotein K)
- TIMM10B (translocase of inner mitochondrial membrane 10B)
- SYNPO (synaptopodin)
- DDX11 (DEAD/H-box helicase 11)
- DES (desmin)
- OPHN1 (oligophrenin 1)
- DDX12P (DEAD/H-box helicase 12, pseudogene)
- HERC3 (HECT and RLD domain containing E3 ubiquitin protein ligase 3)
- DYNLT2B (dynein light chain Tctex-type 2B)
- DOCK11 (dedicator of cytokinesis 11)
- ENY2 (ENY2 transcription and export complex 2 subunit)
- TMEM260 (transmembrane protein 260)
- MSANTD3 (Myb/SANT DNA binding domain containing 3)
- TRIB3 (tribbles pseudokinase 3)
- RGN (regucalcin)
- FKTN (fukutin)
- TRIAP1 (TP53 regulated inhibitor of apoptosis 1)
- JPT1 (Jupiter microtubule associated homolog 1)
- PAH (phenylalanine hydroxylase)
- S100A14 (S100 calcium binding protein A14)
- FBXO41 (F-box protein 41)
- FRMD5 (FERM domain containing 5)
- H2AC21 (H2A clustered histone 21)
- CIAO3 (cytosolic iron-sulfur assembly component 3)
- MUTYH (mutY DNA glycosylase)
- PLPP6 (phospholipid phosphatase 6)
- CISD2 (CDGSH iron sulfur domain 2)
- RYK (receptor like tyrosine kinase)
- POLR2J (RNA polymerase II subunit J)
- PPAT (phosphoribosyl pyrophosphate amidotransferase)
- PKMYT1 (protein kinase, membrane associated tyrosine/threonine 1)
- IFIT1 (interferon induced protein with tetratricopeptide repeats 1)
- SUN1 (Sad1 and UNC84 domain containing 1)
- ZNF2 (zinc finger protein 2)
- PAQR4 (progestin and adipoQ receptor family member 4)
- CCDC28A (coiled-coil domain containing 28A)
- SOX12 (SRY-box transcription factor 12)
- ZDHHC23 (zDHHC palmitoyltransferase 23)
- ONECUT2 (one cut homeobox 2)
- RCE1 (Ras converting CAAX endopeptidase 1)
- NIPA1 (NIPA magnesium transporter 1)
- H3C1 (H3 clustered histone 1)
- PLIN2 (perilipin 2)
- SIDT2 (SID1 transmembrane family member 2)
- CST6 (cystatin E/M)
- EIF4EBP2 (eukaryotic translation initiation factor 4E binding protein 2)
- CDC37 (cell division cycle 37, HSP90 cochaperone)
- TRIM9 (tripartite motif containing 9)
- EPM2AIP1 (EPM2A interacting protein 1)
- GPX1 (glutathione peroxidase 1)
- TSPYL4 (TSPY like 4)
- SDHB (succinate dehydrogenase complex iron sulfur subunit B)
- H1-6 (H1.6 linker histone, cluster member)
- L1RE1
- NKAP (NFKB activating protein)
- TCOF1 (treacle ribosome biogenesis factor 1)
- C2CD2 (C2 calcium dependent domain containing 2)
- TLE5 (TLE family member 5, transcriptional modulator)
- PEX19 (peroxisomal biogenesis factor 19)
- ZNF587 (zinc finger protein 587)
- GALNT18 (polypeptide N-acetylgalactosaminyltransferase 18)
- COA5 (cytochrome c oxidase assembly factor 5)
- ARSK (arylsulfatase family member K)
- ZNF77 (zinc finger protein 77)
- GPX4 (glutathione peroxidase 4)
- JRK (Jrk helix-turn-helix protein)
- ENTREP3 (endosomal transmembrane epsin interactor 3)
- PIGX (phosphatidylinositol glycan anchor biosynthesis class X)
- MCM3AP (minichromosome maintenance complex component 3 associated protein)
- TRAK1 (trafficking kinesin protein 1)
- CEMIP (cell migration inducing hyaluronidase 1)
- BORCS5 (BLOC-1 related complex subunit 5)
- SELENOH (selenoprotein H)
- ELP3 (elongator acetyltransferase complex subunit 3)
- BLOC1S5 (biogenesis of lysosomal organelles complex 1 subunit 5)
- ONECUT3 (one cut homeobox 3)
- DPH1 (diphthamide biosynthesis 1)
- CD82 (CD82 molecule)
- TMSB10 (thymosin beta 10)
- S100A10 (S100 calcium binding protein A10)
- POMT1 (protein O-mannosyltransferase 1)
- ANKRD13A (ankyrin repeat domain 13A)
- FTH1 (ferritin heavy chain 1)

Gene set: Capsazepine
A benzazepine that is 2,3,4,5-tetrahydro-1H-2-benzazepine which is substituted by hydroxy groups at positions 7 and 8 and on the nitrogen atom by a 2-(p-chlorophenyl)ethylaminothiocarbonyl group. A synthetic analogue of capsaicin, it was the first reported capsaicin receptor antagonist. (Chemical Entities of Biological Interest Ontology, CHEBI_70773)
Link: https://pubchem.ncbi.nlm.nih.gov/compound/2733484
